Organism: Homo sapiens
Source: Harmonizome dataset NIBR DRUG-seq U2OS MoA Box Gene Expression Profiles
Set type: drug perturbation
Association: gene-drug perturbation associations by differential expression of gene following drug perturbation
Measurement: gene expression by RNA-seq

Increased expression (69):
NDUFB11 LGALS1 ELOB NDUFA11 PFDN5 ATP5MC3 RPS9 FAU SNRPD2 S100A11 COX5B NDUFS7 NDUFB7 LSM7 GSTP1 MRPL41 PSMB6 ECI1 TIMM10 NAA38 BLVRB NDUFB9 SSR4 C12orf57 UBC
UQCR11 S100A6 RPL28 TUBB4B GSTO1 RNF181 CD63 RPL35 RPS10 RPS16 NDUFS6 GADD45GIP1 RPS19 PGP RPLP1 NDUFA2 POLR2I MRPL14 RPS26 COX4I1 COX6A1 PSMA7 DDTL S100A9 NENF
ATP5MF SIVA1 TMEM258 IFITM3 NDUFS8 C19orf33 S100A2 RPL10A PHPT1 RPS11 TIMP1 TRMT112 RPS3 CCDC142 TUBA1B UBA52 TMEM151B PFDN2 YIF1A

Decreased expression (2):
RSF1 MCAM

Gene set: BC-81-LO06_0.1uM
Dose=0.1uM, 4-(1H-1,2,3-Triazol-1-YL)benzaldehyde (Novartis, 10844943)
Link: https://pubchem.ncbi.nlm.nih.gov/compound/10844943
